SA-792709
Homo sapiens, Enrichr library LINCS L1000 Chem Pert Consensus Sigs

Set type: genes differentially expressed after treatment with a drug or compound
Resource: https://maayanlab.cloud/sigcom-lincs/#/Download

Up-regulated or higher (247):
ANGPTL2 PRKACB GDPD3 GPX2 NQO2 GSR PAPSS2 CRABP2 CES1 S100P ARHGEF2 PSAP FGFR1 EIF5 DNAJB1 IFNGR1 CTSZ VCAM1 SNAI2 UCHL1 CD55 ACP5 AKR1B10 CLEC3B HSPA6
TNFAIP2 UGDH NR0B1 CYP1B1 BMP6 LHFPL2 STC2 GTF2IRD1 PIR PHLDA3 CD300A ME1 FOSL1 KEAP1 S100A9 NQO1 MFAP2 CFD AQP3 HSPA8 GPM6B SMAD3 FKBP11 SKAP2 GABRE
GPR137B MMP12 MAFB ERP29 MDFIC SPR LXN ALDH1A3 HSPH1 ASS1 SRPX2 CD163 HERPUD1 G6PD CD52 IFRD1 KLF2 CACYBP MZB1 SLC48A1 P3H2 NAMPT DHRS3 CCPG1 CX3CR1
HSPB8 PHGDH SULT1A1 SDC1 MTHFD2 MCOLN1 ASNS ADM PLIN2 DNAJB4 KYNU TRIB3 SYNM BTG1 CEACAM6 GFPT2 EFNA5 PLAC8 TNFRSF1A FABP4 HOXA5 HSPA13 SLC7A8 AKR1C1 SEMA3C
PLEKHM1 GDF15 DNAJB9 FOXF2 XBP1 TRIM16 MTUS1 HBP1 RAP1GAP RAP2B CHST15 TMEM140 EPHX1 TSPAN6 SOWAHC SLC3A2 SRC LYPD1 EPB41L1 CTSK EGFL6 NPC1 SPINK1 CCN5 POU2AF1
TNFRSF17 MDK ECM1 IL7R IGFBP6 ATP9A SEL1L3 LAPTM4A EVI2A CPT1A GCNT3 HSPD1 AKR1C3 NRIP1 ICAM2 DDR2 TALDO1 NPL BAG3 ABHD4 GCLM ATF3 ADGRG2 SQSTM1 CBR3
SPRR3 ABCC1 TSKU SIX2 MUC5B FBLN1 SLC7A7 KRT19 JCHAIN NMRK1 DST SLIT2 GPRC5A NKX3-1 TRIP6 NRCAM THBD C2CD2 CLEC2B BLVRB HTATIP2 SLC7A11 PSCA DCN TBL2
DDIT4 PPP1R3C PTP4A1 TKT MLLT11 HMOX1 FTH1 OSER1 SRGN GAREM1 ID1 CYP4F11 PLA2G2A CRISP3 SPP1 SERPINH1 TFPI AKR1C2 ZNF423 TPBG CRISPLD2 GLA DNAJB2 TPD52L1 PLBD1
COL6A2 DNAJA1 FZD10 KRT13 MS4A6A C1QB SLC38A1 XPOT GABARAPL1 PMAIP1 LIMCH1 TXNRD1 SFRP4 SMAGP CHAC1 ADIRF HSPA2 ALDH3A1 ZFAND5 ALDH1A2 ANXA10 PGD FUT8 OLFML3 PPP1R15A
VWF AKR1B1 CXCL8 CTSL DUSP5 C1QA ABCC3 ATF4 LY96 COLEC12 DDIT3 HSPA1A NOTCH3 GULP1 RCBTB2 ISLR UBB ACKR3 PENK PTGIS UPP1 KCNJ2

Down-regulated or lower (244):
ABAT, ABCD3, ACTN1, ACTN4, ADAMDEC1, AGT, AHSG, ALCAM, ANOS1, APLP2, APMAP, APOA1, APOA2, APOB, APOC2, APOC3, AQP4, AREG, ARG1, ARHGAP29, ARHGDIB, ASCL1, ASRGL1, ATOX1, ATP5IF1,
ATXN1, BIRC3, BIRC5, BTBD3, CALD1, CCL20, CCN1, CCNB2, CCND2, CDC42EP3, CDK2, CDKN2A, CEACAM1, CENPU, CHCHD7, CKB, CLDN1, CLEC11A, CNN3, COG2, COL1A2, COL3A1, CPM, CRIP1, CRIP2,
CRYBG1, CST6, CTSG, CTSV, CWH43, CXADR, CXCL10, DBI, DCXR, DEGS1, DEPTOR, DHCR24, DHCR7, DMD, DNMT1, DPM3, DRC9, DSC1, DSG1, E2F2, EFR3A, EGR3, ELP1, ENC1, EPHA4,
EREG, FABP7, FAM3C, FARP1, FDPS, FEN1, FGFR3, FILIP1L, FLG, GATM, GBP1, GMNN, GNB1, GOLGA8A, GPM6A, GPR37, GRAMD2B, GRB14, GREB1, GRIA2, GSTM3, HAL, HES1, HOPX, ID2,
IDI1, IFI6, IFIH1, IFIT1, IFITM3, IFT25, IFT57, IGFBP5, INHBA, ISG15, ITIH3, KANK1, KCNJ16, KIF20A, KLK11, KLK5, KLK7, KRAS, KRT14, KRT2, KRT23, LCE2B, LGALS1, LIPG, LRIG1,
LRRC17, LRRC40, LRRN3, LSM5, LSM7, LSS, LY75, MAD2L1, MARCKSL1, MCM4, MMP9, MS4A3, MSMO1, MT1E, MT1G, MT1X, MYBL1, NAA15, NCALD, NCAM1, NCAN, NDUFB6, NFE2L3, NFIB, NME4,
NMU, NPTN, NRN1, NT5E, NUP85, NUSAP1, OGFOD3, OLIG2, ORM1, OXTR, P4HB, PCLAF, PCLO, PCNA, PDZK1, PEBP1, PEG10, PIN1, PKP2, PLA2G7, POLG2, POLR2L, PPP3CA, PRG2, PRSS21,
PTTG1, RAD51C, RAP1A, RAP2C, RBM3, RBP1, RELB, RFC3, RFTN1, RGS13, RNASE2, RNASE3, RNF128, RSRP1, SCGB1D2, SCGB2A1, SCGB2A2, SDC2, SERPINA3, SERPINB7, SFRP1, SH3BGRL, SLC25A4, SMYD3, SORL1,
SOSTDC1, SOX9, SPTSSA, SQLE, SS18L2, STAP1, STAT1, SUCLG2, SUV39H1, SYBU, TAGLN2, TARDBP, TCF4, TFF3, TFRC, THBS1, THY1, TIPARP, TKTL1, TM2D3, TMPRSS3, TMSB15A, TMX4, TNC, TNFSF10,
TOP2A, TPSAB1, TPSB2, TRPM4, TSPAN12, TSPAN5, TUBA1A, TUBB4B, TYMS, TYRP1, UBE2G2, UBE2N, UQCR10, VSNL1, WEE1, ZBED2, ZBTB18, ZNF22, ZWINT
